Organism: Homo sapiens
Source: Harmonizome dataset Tahoe Therapeutics Tahoe 100M Perturbation Atlas
Set type: drug perturbation
Association: gene-drug perturbation associations by differential expression of gene following drug perturbation
Measurement: gene expression by RNA-seq

Increased expression (100):
AKAP12 HSP90AB1 HNRNPA2B1 TPM3 PTMA TFPI2 HNRNPU NPM1 HSPD1 GRAMD1B HSP90AA1 MYH9 DNAJC5 HSPA8 ERRFI1 CALM2 NAP1L1 ENO1 KTN1 PRKDC YWHAZ TPI1 EEF1A1 RPS8 YBX3
RPS12 SYNE2 STAT1 RPL37A SET PRELID2 HNRNPH1 RPL4 RPS3 RPL26 CSGALNACT1 HNRNPA1 DNAJA1 KDM3A DSPP XPO1 RPL41 WNK1 KRT18 ANKRD36 RPS2 CAMTA1 EIF3A RPL3 PDE4D
RPS17 NIPBL CEP250 RPS27A PLEC SPTBN1 SNRNP200 PA2G4 RPL23 MKI67 PPM1B PGK1 XPOT CTNNBL1 CTTN OGA YWHAE PKM ATP1B3 SYNCRIP SSB MDM2 CSE1L TAF15 MACF1
CPNE1 MYL12B PTPN11 CENPF WWOX SRRM2 RPS29 DENR IPO7 MATR3 HSP90B1 SPTAN1 DDX5 TRIM33 BZW1 TOP2B RRM2 SUPT16H HSPH1 MDGA2 EIF1 NCKAP1 EIF2AK2 YWHAB PFDN2

Decreased expression (100):
- GAPDH (glyceraldehyde-3-phosphate dehydrogenase)
- EGR1 (early growth response 1)
- EML4 (EMAP like 4)
- ZCCHC7 (zinc finger CCHC-type containing 7)
- OSMR (oncostatin M receptor)
- NABP1 (nucleic acid binding protein 1)
- RAB7A (RAB7A, member RAS oncogene family)
- PHLDA1 (pleckstrin homology like domain family A member 1)
- RAD51B (RAD51 paralog B)
- TXNRD1 (thioredoxin reductase 1)
- ZBTB20 (zinc finger and BTB domain containing 20)
- SMURF2 (SMAD specific E3 ubiquitin protein ligase 2)
- POLR2A (RNA polymerase II subunit A)
- NF1 (neurofibromin 1)
- PHLDB2 (pleckstrin homology like domain family B member 2)
- COPA (coat protein complex I subunit alpha)
- ERO1A (endoplasmic reticulum oxidoreductase 1 alpha)
- ASH1L (ASH1 like histone lysine methyltransferase)
- POTEF (POTE ankyrin domain family member F)
- EGFR (epidermal growth factor receptor)
- IGF2 (insulin like growth factor 2)
- LOC102724023 (glutamine amidotransferase class 1 domain containing 3B)
- SHC1 (SHC adaptor protein 1)
- BIRC6 (baculoviral IAP repeat containing 6)
- MTHFD1L (methylenetetrahydrofolate dehydrogenase (NADP+ dependent) 1 like)
- AFF3 (ALF transcription elongation factor 3)
- SPRED2 (sprouty related EVH1 domain containing 2)
- MON2 (MON2 regulator of endosome-to-Golgi trafficking)
- HMGA1 (high mobility group AT-hook 1)
- CCNL1 (cyclin L1)
- USP34 (ubiquitin specific peptidase 34)
- ATP5F1B (ATP synthase F1 subunit beta)
- VCL (vinculin)
- PATJ (PATJ crumbs cell polarity complex component)
- HERC4 (HECT and RLD domain containing E3 ubiquitin protein ligase 4)
- MEF2D (myocyte enhancer factor 2D)
- WASF2 (WASP family member 2)
- SLC2A3 (solute carrier family 2 member 3)
- JMJD1C (jumonji domain containing 1C)
- TANC2 (tetratricopeptide repeat, ankyrin repeat and coiled-coil containing 2)
- WDR70 (WD repeat domain 70)
- TAPBP (TAP binding protein)
- BRAF (B-Raf proto-oncogene, serine/threonine kinase)
- HDAC8 (histone deacetylase 8)
- MCTP1 (multiple C2 and transmembrane domain containing 1)
- ARF4 (ARF GTPase 4)
- NSUN6 (NOP2/Sun RNA methyltransferase 6)
- ATN1 (atrophin 1)
- NBEAL1 (neurobeachin like 1)
- BSG (basigin (Ok blood group))
- RICTOR (RPTOR independent companion of MTOR complex 2)
- GATAD2B (GATA zinc finger domain containing 2B)
- HMGA2 (high mobility group AT-hook 2)
- ATF6 (activating transcription factor 6)
- BAZ2A (bromodomain adjacent to zinc finger domain 2A)
- FTL (ferritin light chain)
- DHFR (dihydrofolate reductase)
- VMP1 (vacuole membrane protein 1)
- LATS2 (large tumor suppressor kinase 2)
- MMP12 (matrix metallopeptidase 12)
- ZMYM4 (zinc finger MYM-type containing 4)
- VPS13B (vacuolar protein sorting 13 homolog B)
- BPTF (bromodomain PHD finger transcription factor)
- RSF1 (remodeling and spacing factor 1)
- KPNA4 (karyopherin subunit alpha 4)
- TAOK1 (TAO kinase 1)
- WNT2B (Wnt family member 2B)
- BCAS3 (BCAS3 microtubule associated cell migration factor)
- PPP4R3B (protein phosphatase 4 regulatory subunit 3B)
- CDK17 (cyclin dependent kinase 17)
- SBF2 (SET binding factor 2)
- BRD2 (bromodomain containing 2)
- ITPR2 (inositol 1,4,5-trisphosphate receptor type 2)
- HNRNPC (heterogeneous nuclear ribonucleoprotein C)
- TMBIM6 (transmembrane BAX inhibitor motif containing 6)
- PRH1 (proline rich protein HaeIII subfamily 1)
- BABAM2 (BRISC and BRCA1 A complex member 2)
- ZNF644 (zinc finger protein 644)
- SRGAP1 (SLIT-ROBO Rho GTPase activating protein 1)
- GSK3B (glycogen synthase kinase 3 beta)
- SETD5 (SET domain containing 5)
- COPB1 (coat protein complex I subunit beta 1)
- GOSR1 (golgi SNAP receptor complex member 1)
- NTSR1 (neurotensin receptor 1)
- ARIH1 (ariadne RBR E3 ubiquitin protein ligase 1)
- MYADM (myeloid associated differentiation marker)
- HDAC9 (histone deacetylase 9)
- FCHSD2 (FCH and double SH3 domains 2)
- PIBF1 (progesterone immunomodulatory binding factor 1)
- PTPN12 (protein tyrosine phosphatase non-receptor type 12)
- P4HB (prolyl 4-hydroxylase subunit beta)
- MBTD1 (mbt domain containing 1)
- LMAN1 (lectin, mannose binding 1)
- FBXO11 (F-box protein 11)
- MBD5 (methyl-CpG binding domain protein 5)
- KHDRBS1 (KH RNA binding domain containing, signal transduction associated 1)
- TRIP12 (thyroid hormone receptor interactor 12)
- RAB22A (RAB22A, member RAS oncogene family)
- GPATCH8 (G-patch domain containing 8)
- ZNF609 (zinc finger protein 609)

Gene list: Edoxaban (tosylate monohydrate)_NCI-H23
Edoxaban (tosylate monohydrate) perturbation in NCI-H23 cell line (Tahoe Therapeutics)
